GSE123638,GSE123639 2 V 1 BORTEZOMIB HUMAN
Homo sapiens, Enrichr library RummaGEO DrugPerturbations 2025

Study: GSE123638, GSE123639
Set type: genes differentially expressed after treatment with a drug or compound
Resource: https://rummageo.com/

Up-regulated or higher (1620):
GPX3 EIF3I OSGIN1 EIF3C HLA-A PTPN12 GINM1 TJP1 BIRC2 TMPRSS13 INO80 FNTA NSMAF UBE2O TMTC3 ATP6V1H LAMP3 TCP1 NQO2 ATG16L1 SUPT6H ACAP2 TUBA1C TRIO MTHFD1L
STIP1 PNN HBP1 CDKN2AIP XPO5 EEF1G HCCS GPN1 CFAP36 BLZF1 UBFD1 LRP11 HECTD1 TAF7 GFPT1 HELZ CCDC47 PFDN4 UFM1 MORN3 SHMT2 ETF1 UBQLN1 MAP7D1 RNFT1
HTATIP2 TMED5 CAMLG TMEM259 PLPP5 BABAM1 ZBTB21 KLHL21 BEX2 FBXO31 TPT1 ZNF778 FAM219A PEX3 MARK3 PCYT1B NFAT5 ESYT1 SNX13 IFI44 CRELD2 ATXN1 MAP1B BTN2A1 PPP3CA
IDH1 EPB41L3 CRY2 GPBP1L1 ELL RMND5A TAF13 GRIPAP1 SLC3A2 ABLIM1 HBS1L CANX TRIP12 SPAG9 HIPK1 ARL8A MOSPD1 CCNC EIF3J TMEM59 LGALS3 DNAJA3 PPRC1 ABI1 SMOX
CHUK COXFA4 ATP6V0E1 LARP4 MPZL3 RRAGC MCFD2 DNAJB2 STK38L TBCA TMBIM6 CAMSAP1 SETX RBM11 AP4B1 EZH1 DVL3 SESN2 GLRX3 IFIT5 RAB1A CCPG1 DDIT3 RBM39 C12orf43
GPATCH2 TYW3 EIF1 TRAFD1 ABTB2 ACIN1 FAM149B1 UIMC1 MREG UBE2D1 SERP1 MOK PDIA4 WASF2 RNF19A OTUD7B LRPPRC BCAP31 EIF2S2 HERPUD1 RAPH1 SIK3 GARS1 DHDDS YY1AP1
DNAJC3 COPA FNBP1 NAXD GOLGB1 SRXN1 ZNF165 PSMB5 ATP8B3 IFNGR1 RPS6KC1 FEM1B MPHOSPH10 CCDC82 KRT80 CCDC126 FARSB MSANTD4 ARPP19 ATG13 PHLDA1 PHF20L1 PTPN11 ATG2B MAPK1IP1L
NOP58 NUP88 HSPB1 GMNN GOLGA7 VPS37A SPX DHX36 BSDC1 MAN2A1 AGTPBP1 KCTD10 SQOR PITRM1 CHMP2B ZFAND1 SARAF ANKRD42 PTPRK HSPB8 DMTF1 RND1 TBL1X DNAJB9 KRABD4
PSMD11 USP7 GRAMD1B ZNF654 ADAM9 COPS5 USP36 NFIL3 MAPK6 SLC45A4 DSG2 TUBA4A SDE2 WIPI2 MAX RNASEL RAB5IF KRT6A KLC1 NSFL1C WDR59 TXNL1 ALDH2 DDA1 WBP2
TNKS2 SUPT7L MAGEA10 DYNC1I1 AKAP8L ALS2CL RELB ZNF189 JMJD1C BCL11B IGF2R RAB7A MRPS10 BRWD1 PNRC1 YEATS2 ITGA2 NRG4 ATP6V1G1 PRXL2C RNASE1 BRF2 PIK3CA BIN1 PSMD12
SERPINB8 UBE2D3 OFD1 HLA-C WDR36 FXR2 RARS2 EMC4 GNPDA2 CRAMP1 DERL1 SLC38A1 TARS1 TOX4 UBE4A MLLT11 PTS RFK RAB3GAP1 TPMT AFF4 HSPH1 RBCK1 TM2D3 DMXL1
HNRNPH1 HSPA9 PABPC1 MYCBP2 OPN3 DENND5A PSMA1 NFKBIA SDCBP2 GPATCH2L CHMP5 ZC3H15 RND3 AARSD1 ZBTB38 C9orf72 ZBTB10 SELENOT TALDO1 DOLPP1 UXS1 MTRF1L TPD52L1 STRN3 MBOAT1
MPZL2 ERN1 P4HA2 UBB STEAP1 USP14 PSAT1 SYVN1 FAF2 PFN2 TNIP1 PROCR WSB1 ERO1B RIPK2 RPL12 CTTNBP2NL EWSR1 NRBF2 GID4 PICALM ABCC1 CFAP73 DYNC1LI2 ERP44
KCMF1 CHAC1 RBM27 MACIR NIBAN1 EREG TNFAIP1 TBX3 ZRSR2 NFKBIZ GCLC UCHL3 CLASP1 YIPF6 GLRX2 PTGES3 DYNC1H1 APMAP HIGD1A UBE2B MICALL2 CENPT CYLD PLAA TXNRD1
CHIC2 RTN4 UBALD2 API5 INTS10 ZKSCAN8 ABHD17B AKAP13 KCTD5 SH2B3 PIR NDUFB9 PHLDB2 BZW1 GLG1 CBL PSMA7 RAB24 RTRAF TOMM40L ZRANB2 DNAJC6 CHMP4B IGF2BP2 PLRG1
BLVRB HARS1 ISCA1 UAP1 POLG2 RASAL2 CLDN4 TRIM58 PREPL SH3BGRL POLR3C SLK NPC1 PSMD3 USP12 CASP8 F2RL2 SLC37A3 MAPK8 DSC3 RNF4 NDRG1 CREM FAM53C SLU7
ANKRD11 CLU XPOT DIAPH1 PFDN5 YIPF5 RELT CTSL RAB10 SIPA1L1 TANGO2 SEPHS2 LGALS8 CUL7 ZFYVE26 DEDD2 NOCT SLC25A21 NUCB2 TERF2IP NAMPT PMAIP1 POLR3E STT3A CDC37L1
KLHL28 NAA50 TMEM126A PSMD6 HSPA1B ZNF674 RBM18 ZNF234 SLC35F6 SNRNP48 CBR3 MFN1 PDIA6 ATP6V1E1 ALS2 CLCC1 ZCCHC8 EIF3H BLTP3B IRGQ PSMC4 MICU1 USP42 STYK1 RBSN
ZFR PRDX1 MAFK PSMD1 RCAN1 TNFRSF21 SH3RF2 SLC9A1 KMT2C NFRKB TUBE1 DNM1L DNAJA4 ZNF292 DHX38 SFTPA2 ARL8B TMEM167B SPRY4 PVR NIT2 BAIAP2L1 SOD1 PELO IRAK2
CADPS2 LZTS1 BLTP3A GNPDA1 PYDC1 CCDC32 STK17A NXPE3 MED10 CNIH1 MAPK8IP3 AREG BSCL2 MYO1B RAP1B TRIM2 CD55 PANX2 NPLOC4 TAF1A NRDC CD2BP2 MYO6 ATF6 RCN1
AFDN ALKBH6 CSDE1 SIN3B ZPLD1 VBP1 TM2D2 IL6R TSR1 ZNF222 CCNK ACOT9 TTBK2 MACC1 TMX3 ZNF14 TFE3 BAZ2A PLEKHM3 HAUS8 SBF2 HSPA4 USP21 SLC30A7 RAD23B
LMLN USP38 PTP4A1 ZNF562 YWHAG TFDP2 RB1CC1 SKP1 ZNF770 GNA13 FERMT2 SRGAP1 WDR26 OSMR SLC4A7 RAB6A GTF2F1 CDKN2B ARHGAP42 DPYSL3 LRP1B TMOD3 SEC22B KIAA0319 OGFOD1
TATDN1 F2RL1 VWA8 MAP1LC3B CTNNA1 SERINC1 PHKB ARL5B PPFIA1 CLK3 CSNK1A1 PPP2R2A MBNL2 PFDN2 CPEB2 KDM2A TMEM39A PSMB2 IFRD1 YPEL5 DPH3 RPAIN TRIM5 INO80B JUN
CDK12 TBC1D23 ABCB6 PSMA4 ARID3B HMGN4 ABCF3 SAP30BP ATL1 GOLGA6L9 NCDN DNAJB4 EAPP TNFSF9 L3HYPDH ZFYVE27 SAV1 KPNA7 YRDC HSPE1 PARP14 IGF2BP3 OSER1 AHR PCYT1A
RAP2B JMJD6 TWNK RIOK3 ZNF160 ZNF10 CAPN7 PSMB1 GPATCH8 MTMR3 PPIF INTS6 METTL22 DYSF MROH1 INTS4 NCKAP1 SAMD8 STX16 OGT MORF4L2 MEF2D ULBP2 SPAG1 ZNF195
RMP64 PSMD8 CCDC174 IMPA1 CLCF1 CSNK1G3 SMG5 ARF4 ATXN1L ICA1 RICTOR DAXX ING3 PLBD2 MPZL1 IFI35 NMT1 CCSER2 MRNIP SERPINA3 MRPL18 VMP1 KLF6 LARP1 DDX27
SLC39A14 PRRG4 ATP2B1 TNFAIP2 CA13 UBE4B FLYWCH1 ZFAND2A DOK7 C6orf62 PRPS1L1 TACC2 GLS2 KLHL18 SNX9 FNDC3B SART3 MSRB1 ABHD4 PYROXD1 KLF5 PRDX5 DDIT4 ZNF791 FAM229A
KDM4A PPP1R15B ZBTB34 RPS6KB1 XPO6 DLGAP3 AP5Z1 WIPI1 SLC8B1 TOR1AIP2 DENND2C CLIP4 FTL RNF115 DFFA SKIL IKZF5 CD44 AKIRIN1 ARHGAP29 PSMC6 ARRDC4 RANBP2 RHBDD3 SS18L1
AP3M1 METAP2 F11R RALGAPA1 DYNC1I2 FBXO42 AAK1 WDR48 IQGAP1 PLPP2 KRT18 ECPAS ARHGEF5 RNF11 POLR2C NFX1 QSOX1 ERO1A CEP126 TSC1 TOM1L1 RPN2 SELENOI RNF24 PWP1
SERINC5 ULK4 RDH11 TIAL1 FAM241B STX3 RNF6 ICAM1 VHL MAPRE3 LHFPL2 ELOA LRIF1 ADAM17 KDM5B ALKBH8 MID2 OPTN SLC25A25 PI4KB BCL10 DYNC1LI1 MAPRE2 CFL2 ZNF426
ATP9A PUS3 SH3BGRL2 ISCU TNKS AP1G1 PRPF18 CAMK2G DDRGK1 CSRNP2 HELB NMD3 PPP2CB AKIRIN2 CSGALNACT2 LAPTM4B DNAJB11 ZSCAN26 HSPD1 SRP54 TAF2 PYGL KDM6A NEDD4L ZNF12
MARS1 UBASH3B EMC7 RANBP10 DNAJC21 SRFBP1 ANXA7 PPP1R15A PSMA3 TRIB1 ATP2A2 JOSD2 RTCA MINDY3 RNF181 AEN NAA20 UTP15 ATG4A ASCC2 HBEGF PSMD14 PPP1R2 GOLGA2 ITPKC
HSPA13 HOOK2 ZNF655 NCOA3 NCF4 OXSR1 EIF5 TTC17 RNF149 RABGGTB PARP4 SERPINH1 SBDS SLC38A6 STAM ZNF410 TNF SCEL KLHL24 SLC7A1 SAMD4B SACK1G ANKEF1 MRPL47 MYO5A
CDK7 MYO7A LAMB3 B4GALT3 LIN7C C1S FZR1 ASPH POLK ETNK2 DNAJB6 CHMP4C DCAF13 SRPRB SF1 IRF6 ISG20 CTTN MFSD11 ZPR1 UBR1 BNIP3 BECN1 SPTAN1 EZR
KBTBD8 HDAC9 RUBCN IQCB1 SIKE1 IER5 SLC23A1 HSD17B12 RPL4 CGRRF1 BAG2 CPEB4 NABP1 MGLL STX6 PFKP REXO2 PLEKHH2 SGSH ABCD4 TASOR2 FBXO30 SELENOK UBR2 YOD1
CBLL1 IER3 BFAR CHPF2 MAP3K14 MACO1 OGA LRP10 ZDBF2 ACTR6 BLMH DOCK5 SNX3 POLR2M ASAP2 CLDND1 NCOA7 RTN3 USP53 IARS1 CLCN3 SIRT2 TLK2 FHIP2A MYO10
OSBPL10 SOCS4 TTC1 LMTK2 HAPSTR1 IL18 GOLM2 TMEM205 SERPINB5 LONRF1 POFUT2 CXCL8 KMT2D PLA2G12A NLRP1 DNAJC2 NECAB2 OLA1 TRMT112 GCLM COLEC11 NOL8 PALS1 LIN9 DHRS7
WARS1 NUDC SEL1L AP2B1 SLC12A6 TMEM33 TPD52L2 USP8 LRRC8A ORC3 RAB21 GLO1 MTPAP KCTD9 LIN54 USP47 BEX4 PISD SUGT1 GLIPR1 NDEL1 TNPO1 MCL1 APLP2 SMURF2
UBR3 SEC14L1 NUMB PPIB PSMA5 EEF1A1 VIPAS39 PALLD FAM174A NCSTN MATN2 SLC18B1 STARD7 APOL2 PSMB7 KPNA4 U2AF1 MKRN2 SCFD1 CLIP1 SUCO ARK2N CRTC2 CCT3 ARHGAP32
LRRFIP2 SACK1B DAGLB FAM107B RNF10 CTSA MAP2K3 TNFRSF10A MXD1 HTRA3 PPHLN1 FBXO38 MFSD1 KMT2A ETV5 PDIA3 ANK2 USP9X WDR45B ANXA2 ADAMTS1 EPB41L5 MX1 MAP1LC3B2 IDS
RAB5A TTLL7 KIF21A MBD1 CTSD TMPRSS11E SLC7A11 TPP2 ZC3H12C HUWE1 ARAP2 ZNF761 GAK HSD17B4 MAP2K1 RFFL CSNK2A2 ADAP1 ELF3 EXOC8 SLC10A7 IRS2 TDP2 SLC36A4 ABHD5
APOBEC3B PHF1 PPP2CA C1orf52 PIGA CNST SLC20A1 NSRP1 KRT16 SECISBP2L PSMD4 CHORDC1 RSL24D1 PSEN1 RNF13 CCNYL1 CTNNBL1 SETD5 TMEM41B CCNB1IP1 NLN CPEB3 KRTAP11-1 SGTB IVL
ELOVL7 EPRS1 GBA1 FAM91A1 CLIC1 MARCHF6 TUBB2A HSPA5 NFKB2 MANF SETD7 FEM1C KLF4 SNX16 MAN2B1 ASAP1 IL15RA FXR1 CUL5 TP53BP2 TGIF1 TRAF3 ZNF300 EPCAM CLTC
PSMC3 TUT7 UBXN1 MAP4K5 GABARAPL1 TMCO1 USP5 TICAM1 KDM6B ARHGEF2 ATMIN ZSWIM6 TRIM27 MGST1 SEC61A1 MAP7 ATF4 ZNF267 WAPL ERRFI1 HGS AHSA1 TMEM67 ZNF507 SULT1A1
TBK1 UTP11 WDR74 PSMD13 TACSTD2 IL33R CLPB SLC25A38 BEST1 DAPP1 ABCE1 PPTC7 LRRC37B RSRC2 ULK1 ERC2 TMEM265 ACADVL LNPK POLR3F LPIN1 SMURF1 LSG1 MMP13 SBNO1
PEA15 ZFAND5 CEP20 EIF4G2 ITSN1 SFXN5 HHEX SIPA1L2 ENAH FASTKD2 FOSL1 TRAPPC6B PITHD1 GPCPD1 ATP6V1A BLOC1S2 LOC102724560 YTHDF3 PRMT5 FRMD4B ZFP36 SERINC3 ILRUN STAT2 SLFN5
ARIH1 CTAGE8 FILIP1L TVP23B SCYL2 RAB11FIP1 RELA SPTY2D1 RYR1 ATP6V0B ASNS RUNX1 CTNNAL1 CTR9 METAP1 HSPA4L ARHGEF35 SENP5 TAX1BP1 TULP3 USP15 AMMECR1L KIAA1191 PRDM2 HECTD4
SELENOF CCDC186 VCPIP1 DCP1A PSMB4 CEBPB ELOVL5 GOLGA8B KIF1B ABITRAM PIEZO1 DCUN1D3 TUFT1 JAKMIP3 PRNP SARS1 SEC24D IBTK RBM48 BICD1 LDLR TMEM43 LIPH JMY B3GALNT2
COX19 GK TIMM23B MAK16 POMP TUBB4A PTTG1IP ZXDB SHC1 ALOXE3 SNX10 METTL16 WDR45 RUSC2 ANKRD17 BPNT2 TAF4B MYC SNIP1 LZTFL1 DUSP12 TIRAP TXNL4B RBM19 MTMR2
FAM114A2 KLF2 TMEM87A EPGN LMAN1 SAR1B EGF UTP4 PLET1 AKAP9 ARRDC3 OSGIN2 VEGFA GBP2 CLIC4 FAM13B UBXN4 DYNLT3 TBC1D15 UCHL1 GDAP2 NRIP3 PDE8A MAFF ADRM1
ABHD3 MAST4 GSR BTAF1 C3orf52 TNFRSF10B RGPD1 EPHA2 RESF1 EAF1 MED13 DCTN4 CARS1 RNF111 EBNA1BP2 SINHCAF PTGES2 SIRT1 MACF1 FNDC3A BCL2L13 ATP10D TRPV3 TNFAIP3 VDAC2
RBMS1 CSRNP1 ZBTB43 PSME4 AZIN1 ITGAV PSMC2 MYH14 B4GALNT1 SPG7 GNL2 SMIM13 C1GALT1 TMBIM1 TMEM184C KDM3A MARK1 BUD23 ATOSA IGHMBP2 SPATS2 DIP2B LMBRD2 PRSS23 HMOX1
CCDC50 AARS1 NEK1 PPP2R1B IDE SEL1L3 SLC38A2 SERTAD2 ERCC8 POC5 FNBP4 NAA25 SEC24C ATG14 ODR4 ARFGEF3 DDX42 GPRC5A FTH1 CDC42BPA DUSP14 LARP6 MED12 LRRC59 MAN1A2
CC2D1B RAB39B BCAS2 GTPBP2 MYT1 HSP90B1 SCPEP1 FBXW11 CEP170 STX12 SYNJ1 TSC22D2 PSMB6 IL1RAP CWC27 UBE2H UBC ADPGK ZFAND3 BIRC6 HYOU1 STK10 MAPRE1 OSBPL2 SPATA2
LSM10 ABL2 KIF5B LCN2 DHX32 RUFY2 HIP1R SOS2 ELL2 EXPH5 SNX11 LYSMD3 PSMC1 CDC37 ZDHHC9 SLC25A51 SORBS1 KIAA1217 RNF216 BAG3 CLINT1 CALCA RHEB ACOT13 ZNF547
EIF2A AKR1C1 RPAP3 PLEKHA3 ZNF441 AZIN2 ST13 CIB1 ATP2B4 KDM5C HSPA6 TFG SYTL2 TMEM40 LOC112694756 SQSTM1 NIPAL3 PABPC1L MRPL32 GTF3C4 ZNF697 MORC3 BBC3 GADD45A TIMP4
DCAF12 MSANTD3 ANP32E CREBRF EIF3M CLTB GOLGA3 MBIP KCTD20 SMG1 CCNL1 CENATAC ZNF365 SLC41A2 CLCN7 RAB22A SLC2A1 GOSR2 ADIPOR1 RNF14 NGLY1 CALCOCO2 PAWR THAP5 VEZT
SH3BP4 UPP1 CCDC59 VCP JOSD1 AFF1 SUPT5H CMPK1 RLIM NFE2L1 TCEA1 PLTP BRIP1 DNAJA1 LYPD3 NRBP1 MBD4 CDCP1 PSMB3 MTO1 CDC123 MAFG COQ10B YBX3 SLMAP
N4BP2L2 EMC3 GDAP1 SPIRE1 SRPRA COPS2 SLC9D1 HSPA1A SLC6A4 KMT5A UFD1 PLPP3 HLA-B NFE2L2 ATP2C1 SEMA3E MAGT1 IL32 PI4K2A ZNF235 FBXO28 PPP2R2C KLHDC7B CREB5 ANKZF1
GAPVD1 CRYAB GPBP1 MARCHF5 MIA3 CASP4 PLEKHB2 CEP170B MAP4 YKT6 MTPN ANXA1 CDPF1 F3 TMEM161A NUP153 UBAP1 EXOC5 SNX29 LONP1 CEBPG DNTTIP2 DDX5 ETFA ATF3
LAMC2 UBR4 GOLGA6D GABPB1 UNC5B ADM OS9 HIF1A FECH SDCBP PHTF1 YIPF4 PIP5K1A AKNA DCTN2 FYRD1 MTDH AK6 TNFRSF12A YME1L1 PSMA6 HSP90AB1 PTPDC1 C6orf89 CYB5R1
PAPOLA UBE2W PRDM4 E2F6 SUPV3L1 NBR1 NOC3L S100A10 KIDINS220 RRP12 NCF2 MIOS KATNB1 ETS2 RANBP9 GHITM EPB41 GPR75 WWP1 CWC25 BNIP3L DNAJB1 DRC4 NXF1 MTHFD2
GDF15 ATP6V0A1 C1orf116 GRPEL2 TMEM208 EPG5 UNKL SH3D19 WDR47 E2F3 PSMD2 HOMER2 STK40 HSPA12A ZNF277 RHOQ CCNI SLC1A5 MTMR6 CT45A5 TOM1 GAREM1 PSMC5 SEC13 NAT8
ZNF197 OSBP ALAS1 NPIPB3 DYNLL2 GOLT1A APP MYL12A BRD2 NUP58 TAF1D OCLN LYN GAB2 SEM1 LGMN RPN1 LIMK1 CYTH1 EIF1AD SH2D3A PSMA2 ACO2 GULP1 PPFIBP1
STOX2 SDC4 VWA5A EFL1 ABRAXAS2 TRIB3 FGFR1OP2 TXN2 KIAA1143 NTN4 ANKRD39 GPAT3 VPS29 ZNF354A EEF2 PRR13 VPS26A MON1B CARD8 YARS1

Down-regulated or lower (1642):
SPA17, GNPNAT1, TRMT1L, RASA3, SUOX, SHANK2, TAGLN2, MYBL1, PGP, MIPEP, TRIM28, RORC, IFITM2, PYGO2, PRXL2A, ZBED8, KIF11, PTGER3, KCTD6, QARS1, FANCD2, PXMP4, GLT8D1, PHLDB1, MRPL24,
STC1, SMIM14, FIGNL1, CKS2, ESPL1, C4orf46, CTSF, MYRIP, PHF20, ADCY9, NEO1, CENPF, KIF18A, SLC39A1, TTLL3, EFCAB11, MSL3, FRAT2, STC2, ECHS1, B4GALT2, CKS1B, SEPTIN6, MARCKSL1, OLFM1,
PKP4, CLIC3, TBC1D16, NLRP4, PGR, SPIDR, TRPS1, FAM234A, CFHR3, ELOVL6, SNRPG, TMEM9, TMEM120A, CFDP1, TCAF1, CFAP410, CSTF2T, VCF2, FKBP9, TMEM164, FRMD4A, TROAP, BRCA1, CDC42BPG, MVK,
GSE1, RALGPS1, TBC1D1, BAHCC1, ETF1, TARS2, DMAC1, CA12, NAB2, XTBD1, CPOX, ABCA3, CHEK2, THYN1, NMU, CHD4, DYNC2I2, COQ9, MRPS18B, FZD4, GPR132, HOXC12, SEPTIN9, PRR7, TUBG1,
MCM7, THSD4, SUCLG2, ITGB4, ITPR3, ERGIC1, SUMF2, TARBP1, CDCA4, CYFIP2, CENPA, NEK6, PAGR1, RGS3, PPP1R9B, ZNF428, PCLAF, ALDH5A1, NR2F2, PI15, NDST1, BTBD2, ANK3, ALDH3B1, ZMIZ1,
S100A4, FARP1, TMEM250, MKX, ANXA4, PLEKHA7, C9orf152, COG8, XYLT2, RBM23, MANEAL, C3orf70, ZNF512B, NLGN2, THOP1, EPS8L2, ERBB4, CTDNEP1, CNNM3, ITPKB, MECOM, KNL1, SH3BP1, KIF2C, CHLSN,
KLHDC7A, SPIRE2, HADH, EFNA4, MARCHF9, SLC39A8, RFWD3, RNASE12, NUDT22, MCM5, ICOSLG, MTERF2, MARVELD1, TECPR2, USF2, ZNF511, CMBL, MPG, PPIH, DDR1, FDFT1, HMCN1, DCAF7, MDK, SPC25,
INHBB, DNALI1, CLDN3, HNRNPF, TARBP2, SNRNP200, ANXA6, TM7SF2, YBX2, NREP, SYNE2, THEM6, AKAP1, LARGE1, KIFC1, TMED3, CTDSPL, SAE1, PGRMC2, RORA, ERCC6L, IFT70B, AP1S1, NOL3, LYNX1,
ASB13, FEN1, KSR2, FLOT2, ADGRB2, RUNX1T1, EFNB3, ATP5ME, GRPR, CERS4, ARSD, C1GALT1C1, PDCD4, GRINA, TCFL5, NEK2, C8orf82, GSDMD, LSM14B, DARS2, CTDSP2, ABHD10, SUFU, IL17RB, KCNK5,
CYB5A, TAPBP, HGSNAT, PANK1, PRODH, PREX1, EHD1, STARD13, PIK3R3, PRKAR1B, HDAC11, HCFC1R1, LOC102724023, SEMA6A, PXYLP1, PTTG1, MSRB3, HOXC10, NFIA, ATP5MC2, TANK, ZFP36L2, HYLS1, ENTPD1, SLC2A4RG,
MYO1E, ATF7IP, ADI1, BRK1, CREB3L2, VRK1, ARF3, GPSM2, PHACTR1, RNF145, SLC49A3, AZGP1, PBX3, AKR1A1, ACAP3, MPLKIP, SIAH2, AGR3, DSN1, SHPK, MBTPS1, ZNF704, KCTD3, INPP5J, MRPS21,
SELENBP1, GPSM3, SNAP29, GRTP1, PDS5B, TNS2, CYB561, NLRP2, STEAP3, RORB, PPM1K, BORA, TENM2, NCAPD2, FGD3, SLC11A2, SSRP1, ABR, HEXIM1, TPM4, E2F1, PIMREG, ZNF107, RIPOR1, AMDHD2,
MPP3, PLXNB1, CDCA5, BRCC3, MCRS1, RPL36AL, NCAM2, RBBP4, XRCC5, UXT, CDCA8, CERS2, PDZD2, ESRRA, LSM14A, S100A13, LZTS2, DHCR24, BNIPL, CCNA2, CKAP2, PIGV, MELTF, MKI67, NIPSNAP2,
PACS2, PAF1, KIAA0930, ZBTB4, APRT, H2AX, CARHSP1, GAMT, PIAS3, MANSC1, NIPSNAP1, ATP5F1A, MCRIP2, BANF1, MMP17, ZNF552, UACA, TESMIN, ANKRD34A, RHOC, SHISA2, ALDH1A3, CNIH2, SATB1, PCDHA3,
YWHAE, ROBO1, RMND1, SLITRK5, TMPO, USP13, MBNL1, TMEM256, IL1R1, MOGAT1, SYT12, E2F7, IDH2, HOXC11, GALE, SOAT2, SULT2B1, MYO19, PDE7A, P3H4, HILPDA, ROBO2, SLC35E2B, RCCD1, CTBP1,
NUDT16L1, PRKAG1, MAGED2, SIDT1, CHCHD1, SIAE, JPH1, TMEM254, RHOV, E2F8, IGSF9, FMN1, CDK2, APEX1, TMEM106C, CBX2, MRPL17, NUBP2, TRIM45, ZNF362, TPX2, SAMHD1, MCM6, SNRPE, MCM4,
PHF19, MAGEF1, GLUL, GALNT10, INO80E, XG, PLP2, HPN, CARD10, H2AC25, SDC2, BCL7C, C5AR2, HMBS, RBBP7, BEX3, ACBD7, SQLE, SLC25A10, MSH6, CAVIN1, TRIL, PLXNB2, ACOT4, RAB6B,
EVL, TMEM229B, SUN2, SYT15B, PATZ1, SYT7, GVQW3, ATP5IF1, CELSR1, LGALS3BP, AHNAK, EEF2K, PTMA, NCAPG2, PTPRA, TNNI3, ASS1, TBC1D2B, PPIC, PTPMT1, FZD1, RBMX, RPS26, RGL2, MOV10,
ARPIN-AP3S2, SYNGR2, DNAJC22, SERPINA6, NABP2, TCEAL4, AIFM1, IKZF2, CDC25B, HS6ST3, BCL2, H2AZ2, ALDH16A1, SH3BGRL, CEP250, CHKA, ECT2, HIP1, MRTFB, POGLUT3, FOLR2, TMEM203, MMP11, FLOT1, PLEC,
REEP5, WNT7B, PPCS, KIF18B, KRT8, NDE1, PDHB, WNT10B, MAPK13, CCNF, TONSL, GNB2, UBE2S, OBSCN, EMB, NECTIN1, MSX2, MAFA, STUB1, MCM3, HMGN3, DOCK1, BBS2, EPB41L1, INCENP,
ZHX3, ATP5F1D, CGGBP1, TMT1A, PDE4DIP, PRRT1B, PTPRS, SKA2, PODXL, SELENON, DHTKD1, PIGM, PCBP4, PXK, NRARP, MYRFL, ASIC1, TOB1, L3MBTL3, RAB20, PGAM4, TNNI2, NAT14, NHERF1, BST2,
KLRG2, DLG5, SPAG5, OSBPL5, DUT, TTYH2, PTP4A3, TSEN54, HOXC8, RXRA, FADS2, NSD1, C2orf68, ADNP, UROS, SMARCD2, ARHGAP1, GLDC, CBX7, CCDC138, C14orf132, SORBS2, ADAMTS7, ADRA2A, POLR2G,
TGFBR1, ARL6IP6, RBL1, LGALS1, PLEKHG2, LRRCC1, CERCAM, TTC6, PLCB3, MZB1, KANK2, GPC6, FN3K, DHCR7, ZNF185, SLC46A1, VEGFB, DCPH1, SGO2, HYAL2, COG4, ATPAF1, SACK1D, MYBL2, ACACA,
GNB4, ZBTB40, TK1, NUP85, TXNDC17, MXD3, KIF15, SCNN1A, DOP1B, EFNA3, ALDOC, ACOT2, BAD, SPTBN2, RNF208, SAMD1, KANSL1, TRIP13, CDH15, EIF4EBP2, PTPN14, NPC2, PRR15L, BIRC5, SLC16A3,
WWC1, TBL1XR1, PHETA2, SLC37A4, ANLN, GATA4, PTGR2, MRPL12, CADM1, TGFB3, GGT6, ACLY, ZNF385A, PRDM11, IGSF3, VASH1, CDCA2, ATP23, H2AJ, ARHGAP11A, ZNF681, CD82, ORAI3, NXN, INSIG1,
RHOBTB3, RXYLT1, UHRF1, NEURL1B, CNOT6, ARRB1, DCP2, FANCG, FOXRED1, GID8, CLMN, PCDHB8, DLX3, HNRNPR, THAP11, ID2, OIP5, SEMA3F, PSME2, DPEP3, JPT1, TP73, DTYMK, UTRN, LDLRAP1,
MRPL41, GREB1, KNSTRN, TADA3, CXXC5, KLHL13, GSTCD, ELAVL1, MSH2, MIF4GD, IRF2BP1, KDM4B, NFS1, SLC35G1, CLEC1B, LFNG, CGREF1, NPRL3, TDRD5, MAP6D1, GPRIN1, FAABTP, PNKD, DIS3L, ALDH3B2,
ZWINT, FGFR3, CDK2AP1, UQCC2, MDH2, TMEM219, HID1, TNS3, GTSE1, CSE1L, TMEM97, KATNAL2, SLC2A13, CCDC85A, SPOCD1, ITGB5, TNS4, H2AC6, ARHGAP35, PLCE1, PLCH1, HNRNPUL1, PPM1F, IGFBP5, HCAR1,
KCTD11, PPP2R5D, AIF1L, FANCI, COPG2, LRATD2, TLE5, CIRBP, EPPK1, GTPBP3, DAB2IP, PACSIN1, PFKL, STK39, UPK3B, SLC25A23, MAP3K1, SPDEF, SLC66A3, TENM3, ZNF514, DMTN, KAZALD1, SGO1, MYADM,
GALK1, NSD2, KITLG, TXN2, ELAPOR1, NRSN2, VTCN1, BLTP2, EXOSC2, PTBP3, ERBB3, PLCXD1, ABAT, ATP5F1B, BMPR2, ARHGEF26, TMEM129, MPP2, RBPMS, CBX3, CHEK1, ARHGEF28, RNF187, PIGZ, CACNB3,
BCAS1, CRIM1, EHF, CUEDC1, IQCE, LTBP1, CCDC170, HIRIP3, NPTXR, RAB15, RPL7A, TMEM121, CDV3, VIPR1, PCNA, HPS6, CASP2, S100PBP, NUSAP1, FOXA1, NAXE, PCDHB13, GAS2L1, TMEM230, RHOD,
PPP1CA, HES6, LIMK2, NRM, DDX17, FXYD3, FAM110A, PIK3R4, JAG2, ARID1B, MTARC1, NDC80, ELOVL2, MYB, VOPP1, FBP1, ASPM, EPN3, PABPC4, TMEM52B, SERPINA1, CDT1, TIMELESS, LRFN4, TFDP1,
TEAD4, SERTAD4, C21orf58, PHF2, DSTN, CENPM, CHST11, TAB1, NDN, KIF22, AGR2, NR2F6, METTL13, TCEA3, MELK, NEIL3, EML1, MCMBP, SYNGR1, ARF6, ELL3, KCNC3, TJP3, RIPOR3, CACNA1H,
TLCD2, SLFN13, IGFBP4, PAIP2B, MRPL16, ZNF467, COL5A1, KREMEN2, POLE, SRGAP2, ACTA2, CRIP2, AMOTL1, RUSC1, TSEN34, ECE1, AURKA, TOP2A, ST6GAL1, TFAP2C, CA8, HSD3B7, FASN, MSH5, FKBP3,
SLFN11, B4GALNT4, ELMO3, CDC7, CBX8, SDHA, DDAH2, ATP8B2, NFYB, LPCAT1, RAB11FIP4, TRIM3, CD9, PHF10, UBE2C, KIF1C, PXDN, ARHGEF17, PEBP1, ATP10A, CCDC85B, CYBRD1, MSL1, LRIG3, KLHDC3,
SIRT5, HIGD2A, DEGS2, CISD3, THNSL2, DVL2, MLEC, RNASEH2A, MPHOSPH6, RBM15B, CDC25C, PKP2, HSDL2, SENP1, PSMB9, TPI1, DGLUCY, GLCE, LYSET, TMSB4X, LAMB1, RNF26, EPHA4, ING5, SPIN4,
MAZ, TMCO4, GDF11, MYORG, SAYSD1, BCL2L1, SLC40A1, BLOC1S4, MEGF6, MORC2, NCAPD3, SCARB1, MLLT6, LDHA, JMJD8, CNDP2, MCEE, TCTN3, RABL6, CCDC85C, RAPGEFL1, ATP5MC1, ESRP2, PROM2, FZD2,
NUP210, GNG11, TMEM141, RERG, CITED4, ACOD1, SCUBE2, NLRX1, AREG, ERMP1, SLC22A23, CNNM4, TLN2, SHMT1, AMZ1, IVD, PLPPR3, HMGB2, DHDDS, BDH1, DENND2D, SAC3D1, TUBB, PSME1, UCP2,
CEP78, CERK, NME4, SLC44A2, HLTF, PSTPIP2, UBE2G2, TYRP1, AJM1, MED13L, CKAP5, RUMY1, SEPTIN3, JADE2, PTPRF, NME3, SFXN2, NUCKS1, AUTS2, CDK18, IMPA2, PAFAH1B3, CAMK2N1, DSPP, FDXR,
FIRRM, TP53I3, PRKDC, ABHD11, TRAPPC4, TUBB4B, SLC25A1, NME2, SPRYD4, THRA, ABCC11, BARD1, RAD54B, GINS2, ATRIP, SLC50A1, THBS1, SAPCD2, CTPS2, CTDSP1, FOXM1, LTBP3, RAB1B, PTPN18, DBN1,
SULF1, TBC1D5, BCAT2, ZBTB45, IRX5, ABHD14B, KIF4A, CABLES1, DAG1, SMYD2, DDTL, PIP4K2B, HMCES, ABHD2, NCAPG, SOX12, PPIA, RNF213, RANBP1, ARHGEF38, PDK2, CENPI, EMP2, TSTD1, CNRIP1,
PDE8B, TTYH3, CFAP44, ARL3, RASSF7, ZFYVE21, GPC1, TEDC2, TRIR, MXRA8, ATRAID, PFKFB3, TRPM4, ASCL2, PAK4, H6PD, IRX3, HMGB1, FLNB, CELSR2, ARHGEF6, DUSP4, AOPEP, SLC25A29, DCXR,
IMPDH2, TPM1, TSPAN4, UNG, EPHB6, PRR12, GOLIM4, UNC93B1, MAVS, RFC4, GLRX5, SDC1, SALL2, ANGEL1, NACC2, DNA2, SSBP2, ANXA9, TMEM14A, MIS18BP1, KCNH1, CDCA7L, B4GAT1, CADPS2, TIMP2,
TP53I11, AGAP3, POLR1A, CTXN1, TOMM6, CYB5D2, SEPHS1, H1-0, PGCKA1, TEX264, METRN, LMNB2, PDK3, VWA1, GRHL2, NHP2, GPD1L, TMC6, BCOR, TRIQK, EHMT2, HGH1, POLA2, DCTPP1, POLE2,
DNAJC9, ELF5, TPBG, TECR, KIF20A, CISH, APOD, TTLL12, GSTZ1, MAP4K2, NDOR1, POLD1, GALNT18, LNPEP, VPS52, VEPH1, GINS4, CD24, HRAS, ZNF444, ACAD10, SMC1A, DLGAP5, PDZK1, RDM1,
ICAM3, NDUFB10, HJURP, DSCAM, NDRG2, DDAH1, ARHGAP4, KREMEN1, NTN1, CORIN, GINS1, C11orf98, ASF1B, SCARA3, TMTC2, ICMT, PLEKHJ1, SLC25A5, IGFBP2, ISYNA1, E2F2, ZMYM3, ADCK2, ST6GALNAC2, PRMT6,
GYG2, CKB, FANCE, CCDC92, KRT19, MRPS34, FAM168A, FANCF, ATP11A, ALAD, TMSB10, PRRC2A, TMEM170B, EEFSEC, PCYT2, MEGF9, CRAT, MXRA7, PIK3C2B, PBX2, ERBB2, RAB26, TCF7L1, PITX1, ST14,
PPM1H, GPX4, DEF6, CITED2, TGIF2, CAMK2N2, MRPS16, PEG10, APOE, PBX1, CSTF1, NINJ1, LMBR1, ACOT1, CNN2, NCAPH, ISCA2, CREB3L4, ARHGAP19, BFSP2, PLEKHG5, POLD3, POC1A, PGLYRP2, HOXC9,
HMMR, HDAC6, BACE1, BPNT1, DBI, MUC1, CAPN1, SSH3, FLT4, CENPE, PAPSS2, AGPAT3, TRIM65, CDKN2C, GLB1L2, PCYOX1, MLPH, TYSND1, TACC3, ZNF395, CACNG4, SLC24A3, NIPSNAP3A, PSMB8, ALDH7A1,
DNMT3B, XYLT1, AJUBA, UQCC3, PSRC1, NLGN4X, ADGRL2, IARS2, HDGF, FAM111B, TRIM8, ALG10B, TFAP2A, EHHADH, DHRS11, C2CD2L, SUSD3, PLK1, RRAGA, HNRNPM, FDPS, VANGL1, CHST14, DDB2, NT5DC2,
CARD14, HRNR, DNMT1, WDHD1, ARFGEF1, CCNB1, RCC2, EFHD1, OLFML3, CZIB, ARL2, SOWAHA, TKFC, HEMK1, RAB34, LY6E, NDUFB1, POLR2H, MYL9, TEAD2, CALM3, CENPK, LRIG1, RTN4RL1, CHDH,
ANXA11, CCDC102A, GLI3, MDC1, MRPL49, TMTC4, OTOR, PIDD1, CRACR2B, GHR, MICOS13, HNRNPL, HOXC4, SEC14L2, SYNJ2, POLR1G, TMA7, TNFRSF10C, KIF23, REPIN1, MMP24OS, ALDH6A1, PUS7L, ZNF618, NAGA,
UBTF, NHSL3, HMGN2, MAD2L1, P2RY2, G2E3, MGP, AHCY, LPAR1, ARHGEF19, FA2H, CYP2S1, ATIC, CNOT12, PRR11, SELENOH, UBAC1, TMEM109, XBP1, SEPTIN8, PDLIM2, HMG20B, TUBGCP4, FGFR2, CBR4,
C1orf35, NFIB, LANCL1, PRDX4, CRTAP, POLR2L, GSN, ITPK1, DDX11, LRR1, NCOA5, FJX1, KDM1A, GPN2, SLC35B2, CDK1, NUF2, H1-10, VCL, ENTR1, IL17RE, HOXC13, PROB1, PMVK, FAM111A,
S1PR5, TSPAN3, PRLR, ZNF623, PAXX, POLA1, GSTM3, RACGAP1, LRRC45, CCDC106, GALNT11, ARL6IP1, MEX3A, NIF3L1, ARHGEF39, SIPA1L3, ARL6IP4, SMAD6, PPP1CC, CSKMT, RTN2, TNK2, PRC1, ZBTB7A, NCOA3,
PIGW, SCD, VSIG10, APEH, LSM2, XXYLT1, CHST12, ZBTB12, CDH24, SLC4A2, NOTCH2, PAG1, ARF5, HNRNPUL2, ACSF3, UBR7, TCEAL6, AHNAK2, TFF3, PARD3B, RFC2, KIFBP, CALM1, OGDH, TRAM2,
CCNI, DYNLT2B, HES4, SLC10A3, WNK1, H2AZ1, PADI3, PLEKHG4B, C6orf120, ESPN, PACS1, HR, CCND1, PODXL2, VGLL1, SYNGAP1, TNRC18, AP1S2, TLCD4, SIGMAR1, MTSS1, CYP1B1, AURKB, PDGFB, SH3D19,
SPTSSB, CDCA3, PAQR4, PCGF2, EHBP1L1, NEK9, PIGX, FKBP5, UBL4A, GGCT, MYL6, RAD51, SLC4A8, WWC3, TMEM223, RIOX1, FSTL1, STMN1, EPHX2, NDC1, PPFIA3, NFIX, CPT1A, KCTD15, PTPRU,
LDLRAD4, ADCY6, WTIP, RBL2, NONO, DCAF16, ESR1, ELOVL1, SIDT2, UBE2L6, HDHD5, RAB38, TICRR, DHFR, LASP1, TRAPPC9, HTRA1, SLC29A1, IQSEC1, ODF2, VKORC1, POLR3H, ARSJ, GATA3, FBXO17,
NHERF2, GUCD1, IL6ST, SSU72, SCO2, DCBLD2, CANT1, BCL6, CPAMD8, KCNK2, PRXL2B, PRPS2, USP18, HAGHL, CXCL12, REXO5, TIPE1, SKAP2, SF3B3, FAM20C, TYMS, ZBTB42, ANO1, MACROH2A2, PCNT,
MTCL2, SLC52A3, ID1, IGF1R, MYH10, KLHL42, ELP6, FREM2, TRIOBP, MPP7, EME1, SLC9A2, RCC1, NRBP2, UQCR10, USP22, UQCRFS1, DMPK, AGRN, MIMS2, AGL, ZCCHC14, C9orf40, SORL1, ACSS1,
RARG, OAS3, RMI2, DHRS13, MAP2K6, DEPDC1B, MACROD1, CUEDC2, RBBP8NL, CENPB, SLITRK4, NASP, PKD1L1, CGN, CDK5RAP2, TTK, RNF170, EVC, TMEM187, CETN3, AFF3, CDK4, RASL10B, PER3, GLS2,
PSD4, KCNK6, CCDC14, ANAPC13, GAS6, CBX5, CLMB, ENDOG, TTC39A, TPRN, LHFPL6, KIFC2, WBP1L, MGME1, PTK6, ADIRF, SPEF2, FOXRED2, COL12A1, NXPH4, TMEM139, NTHL1, SLC19A1, VPS26B, SAMD11,
PARD6A, ACOX2, AKR7A2, LRP5, TTC3, GSTK1, GRIK3, PHF13, VAV2, FAM120C, SSBP4, TSPAN14, KRT23, AGPAT1, P2RX2, TAX1BP3, TLE3, CDC20, NCBP2AS2, BUB1, CCDC51, SLC39A11, AKT1, NUDT8, SOX13,
PTBP1, GATD3, ATL3, RAB3D, KHK, HMGB3, SORT1, SPATA33, ZNF318, CENPS-CORT, NNT, MTHFD1, INKA2, PURA, PXMP2, MMAB, REEP6, CDC42EP4, CNN3, BRI3BP, RAB33B, CCNB2, H3-3B, PPP2R5C, ATP5MC3,
CCDC18, POU2F3, MICOS10-NBL1, RIMS4, CBFA2T3, ARHGAP15, LMNB1, XRCC1, ERVMER34-1, SLC25A11, TNFSF13, DEPDC1, EPOP, LSM4, DPY19L1, TRAPPC2L, PPP2R3B
